TCF3 KO MOUSE GSE27402 CREEDSID GENE 2169 DOWN
Mus musculus (genes given as human orthologs), ChEA3 benchmark signatures

Content: genes that go down after a single transcription factor is knocked out, knocked down or overexpressed (GEO study)

Genes (265):
ABHD4, ADCY7, ADGRG3, ADGRL4, ADSS1, AFAP1L1, AGO1, AGPAT2, ALOX5AP, AMD1, ARHGAP9, ARHGDIB, ARPC3, ATP13A2, ATP5F1B, ATP5MF, ATP5PB, ATP6AP2, B2M, BASP1, BLNK, BLOC1S2, BMS1, CALM2, CARNS1,
CCAR1, CCNL1, CCT2, CCZ1, CD37, CD47, CD52, CD72, CD81, CD93, CDK19, CEP19, CHD3, CHST15, CLK1, CMAHP, CMAS, CNN3, CORO1A, COX6A2, COX7A2L, CPSF1, CRIP1, CSDE1, CSF1R,
CSNK1A1, CST3, CST7, CSTF2T, CXXC5, DAZAP2, DCAF13, DDX17, DDX39B, DDX3X, DEF6, DIPK1B, DNAJC7, DNMT3B, DNTT, DOCK10, DOCK11, DYNC1H1, EBI3, EEF2K, EFHD2, EGFL7, EID1, EIF3C, EIF3E,
EIF4A2, EIF4H, ELOVL5, EMP1, ERO1A, ESD, FAM117A, FBP1, FERMT3, FHIP2B, FRMD4A, FRMD6, G3BP2, GDI2, GIMAP6, GIMAP8, GLTP, GMFG, GNG10, GNG5, GPX1, GVINP1, H2BC13, H2BC4, HHEX,
HIGD2A, HMGA2, HNRNPA3, HNRNPH1, HP1BP3, HPS4, IFITM3, IGFBP4, IGHM, IKZF1, IL16, IL17RE, IL18, IL18RAP, IL2RG, IL7R, IRF1, ITM2B, IVNS1ABP, KCNN4, KMT2C, LAMTOR5, LBR, LMO2, LSM3,
LXN, LYL1, MACROH2A1, MAGOH, MALAT1, MAP1LC3B, MAST3, MBNL1, MCTS1, MED13L, MKNK2, MMADHC, MRPL24, MSH6, MTA3, NACA, NDUFA1, NDUFB11, NDUFC1, NFKBIA, NLRC5, NNT, NOP53, NOTCH1, NR1I4,
PAIP2, PAM16, PBRM1, PCBP1, PDGFRB, PGLYRP2, PLCG2, PLEKHA2, PNP, PPDPF, PPIA, PPP1CC, PPP2CA, PPP2R1A, PPTC7, PQBP1, PSMA2, PSMA3, PSMB6, PTEN, PTGER2, PTP4A2, PTPRC, PTPRE, RACK1,
RAG1, RAMP1, RAP1A, RASAL3, RBM43, RBM5, RGS10, RHOQ, RNASEL, RPL10A, RPL12, RPL13, RPL17, RPL19, RPL21, RPL22, RPL22L1, RPL23, RPL23A, RPL26, RPL27, RPL31, RPL32, RPL35A, RPL36,
RPL37A, RPL5, RPL7A, RPL8, RPL9, RPLP0, RPLP1, RPLP2, RPS14, RPS15A, RPS17, RPS21, RPS23, RPS24, RPS26, RPS4X, RPS5, RPS7, RPS8, RPSA, RSRP1, SARAF, SATB1, SELENOP, SELL,
SEPTIN9, SERINC3, SH2D5, SHISA5, SIRT3, SMARCD2, SMIM15, SMIM5, SNHG6, SNN, SNRNP200, SNRPE, SNRPG, SRP14, SRSF1, SRSF5, SRSF6, SRSF7, SS18, SSTR2, STK10, STT3B, TALDO1, TAPT1, TBC1D10C,
TBXA2R, TMEM176B, TMEM230, TMSB4X, TPT1, TRIM25, TSC22D1, TSPAN13, UBA7, UBC, UBXN4, WNK1, XIST, XPC, XRCC6
